# LJP006 A375 24H-QL-XII-47-3.33

Organism: Homo sapiens
Source: Enrichr library LINCS L1000 Chem Pert
Set type: genes differentially expressed after treatment with a drug or compound
Resource: https://clue.io/

Up-regulated or higher (172):
ADM, ANKRD12, ARAP2, ARHGEF2, ARID4B, ARIH1, ARL4A, ARMCX3, ASNS, ATF3, ATF4, BCL3, BHLHE40, BHLHE41, BIRC3, BRD2, BTG2, BTG3, CCN1, CCR7, CDKN1A, CDKN2AIP, CEBPG, CGRRF1, CHAC1,
CHD1, CHI3L1, CHIC2, CLK4, CRY1, CX3CR1, CXCL13, CYLD, DAPK3, DDIT3, DHRS2, DNAJB2, DNAJB9, DUSP1, DUSP10, DUSP5, DYRK3, EGR1, EGR2, EGR3, EIF2AK3, ETS1, FAS, FCMR, FEM1C,
FHL2, FOS, FOSL2, GADD45A, GADD45B, GARS1, GCH1, GEM, GTPBP2, H1-2, H2AC6, H2BC12, H2BC5, H4C8, HERPUD1, HIVEP1, HMOX1, HSPA6, HSPBAP1, IER2, IER5, IFRD1, INPP1, INTS6, ISG20,
JUN, JUNB, KDM3A, KDM5B, KDM6A, KDM6B, KLF10, KLF2, KLF4, KLF6, KRT14, LAMC2, LGALS8, LOC100505650, MAFF, MAP1LC3B, MAP3K14, MED13, MIR22HG, MYC, NCK1, NEAT1, NFAT5, NFATC1, NFIL3,
NFKB2, NFKBIA, NFKBIE, NIBAN1, NOAZFP, NPC1, NR4A1, NR4A3, NUP58, NUP98, NUPR1, ODC1, ODR4, OFD1, ORM1, PAX8, PDGFA, PDZK1IP1, PMAIP1, PPM1D, PPP1R15A, PTBP2, RAB9A, RELB, RIOK3,
RLF, RNMT, RPP38, RRP8, RSRC2, RYBP, SAT1, SCYL3, SDC4, SIK3, SIRT1, SLC19A2, SLC30A1, SLC35G2, SLC3A2, SNAPC1, SNHG32, SOX9, SPAG9, SQSTM1, SRSF11, SRSF7, STAM, TEX10, THUMPD2,
TICAM1, TNFAIP2, TNFAIP3, TNFRSF10B, TNFRSF12A, TRA2A, TRIM36, TSC22D3, TUBB2A, TUFT1, TXNL4B, UAP1, VCPKMT, VEGFA, XBP1, ZCCHC8, ZFP36, ZNF24, ZNF274, ZNF410, ZNF451, ZNHIT6

Down-regulated or lower (136):
PRKAR2B SYNM SNX10 JADE2 FAM3C HMGB3 LAMA4 NREP FOXM1 LMNB1 TCF4 SRGN LAPTM5 MFAP2 RRM2 PBX1 BIRC5 GINS1 CDH11 OLFM4 THBS1 FABP4 MDK TRIM14 CCNB1
TFDP1 PLCB1 TUBB MGP EHD3 PSPH B3GNT1 NR2F1 CCNA2 COL4A2 CENPF DPY19L1 YKT6 TOP2A ENDOD1 MCAM MKI67 COL5A2 MEGF9 TNS3 LGALS3BP IGFBP5 ITGA4 CTSC APOD
AQP3 UBE2C EMP2 TMEM14A LAMB1 SLC26A2 PBK PAM CEACAM6 CA12 MANSC1 MEF2C PLAT ICMT SERPINA3 GTSE1 GOLM1 SORL1 ADD3 KIF4A LGR4 DLGAP5 DUSP4 CSGALNACT1 COL4A5
SPTSSA TMEM109 ALDH1A3 POSTN KIF20A ERBB3 GGH DAG1 TNFSF10 EPHA3 IGFBP2 EFEMP1 FGFR3 NRP1 F2R SPC25 SKP2 COL3A1 TPX2 H2AZ2 DNM1 DPYSL2 STMN1 ASF1B ASPM
WWTR1 SH3BGRL NES LIMCH1 TBC1D9 TXN DSCC1 CDK1 AURKA PPARG CRYZ NETO2 TIMP3 CALM3 ZMIZ1 KCTD12 PLAAT4 TCEA2 ITM2C SPARC LIPA MAD2L1 MMP1 GPSM2 WNT5A
C1GALT1C1 KANK2 PLK1 KIF11 PXDN COL4A1 CD74 PCK1 TSPAN13 PARP1 NUSAP1
